Set: Trametinib (DMSO_HOP62
Species: Homo sapiens
Database: Harmonizome dataset Tahoe Therapeutics Tahoe 100M Perturbation Atlas
Description: Trametinib (DMSO perturbation in HOP62 cell line (Tahoe Therapeutics)
Set type: drug perturbation
Association: gene-drug perturbation associations by differential expression of gene following drug perturbation
Measurement: gene expression by RNA-seq

Increased expression (100):
GAPDH, FAM13A, P4HA1, UACA, PTMA, PABPC1, NDRG1, TOP2A, PCBP3, COL6A3, HSP90B1, HSP90AB1, ARRDC3, CANX, DDIT4, KDM3A, ADM, ANTXR1, ZNF292, SEPTIN9, MEF2A, CD109, NR3C1, OGA, TGFBI,
GNPDA1, TXNIP, ZNF148, LIMCH1, RNMT, SLC2A3, MYH9, HELZ, KMT2E, RBPJ, SHB, CENPF, KLF7, RNF220, SLC6A6, NAP1L1, THBS1, IRS2, MARCHF6, ZNF395, BASP1, LSM14A, PDE10A, ENO1, FAM162A,
MIMS1, UGCG, MYOF, QKI, HMGB2, ERRFI1, GANAB, ANLN, IGFBP4, SFXN1, WDR45B, LOX, ARL6IP1, BHLHE41, VAPA, RNF24, PNISR, SPAG9, GOLGA4, USP3, CHSY1, RPL12, PGK1, POFUT4, WSB1,
FNDC3B, RLF, MT1X, ARHGAP35, LGALS1, TAF15, HILPDA, EIF1, LDHA, HNRNPU, CCND1, RPS19, CHD1L, UBA2, MINDY2, CALU, AKAP10, NPEPPS, FHIP1A, BNIP3L, CKAP5, YBX1, CEP192, CDK19, FBXL5

Decreased expression (100):
TRIO, KCNMA1, HMGA2, ASPH, VIM, EXT1, FN1, CDH13, GBE1, IGF2, CD44, EGR1, MYO10, TMSB10, CLMP, NAV1, DST, TM4SF1, COL6A1, RFX8, STC1, JARID2, DTNA, INHBA, NALF1,
GLIS3, FMN1, IGF1R, CALM1, RASSF8, TENM2, PRKCA, IL1RAPL1, MCL1, MAP4K4, DCBLD2, APBB2, CXCL8, ABL2, PITPNC1, SIPA1L1, COL6A2, ZFAND3, AGAP1, HIPK2, LRRFIP1, HERC4, SAMD4A, ATXN1, DIAPH2,
ARHGAP22, IL1B, ACTG1, HIVEP2, SUPT3H, LAMC1, MAP1B, MSN, PALM2AKAP2, ZBTB38, TPM4, BICD1, CD55, FRMD4A, NAV3, ADAMTS6, ANTXR2, ANKRD28, LAMB3, ERC1, SPARC, SEC24D, PLEC, PALLD, AKAP12,
MMP14, CLIC4, KPNA4, ATG7, PDLIM5, ACTN4, ZBTB20, CAPN2, FER, EGFR, VPS13B, KCNQ5, IGFBP3, IL11, GNB1, COL7A1, IQGAP1, HSPA5, SLC4A7, AFF3, GFPT2, ZSWIM6, MYO9B, SPOCK1, DCBLD1
